CPC007 VCAP 24H-12k-612s-10.0
Homo sapiens, Enrichr library LINCS L1000 Chem Pert

Set type: genes differentially expressed after treatment with a drug or compound
Resource: https://clue.io/

Up-regulated or higher (7):
ATF7IP DAXX HLA-DMA SBSPON STAT5B BABAM2 LYRM1

Down-regulated or lower (14):
BICD2, BNIP3, COPS7B, COPS8, CXCR5, DLEC1, HAVCR1, KCNK5, KIF22, KLK13, MTCL1, NUP88, PCNA, PPP1CA
